Gemcitabine_SNU-1
Homo sapiens, Harmonizome dataset Tahoe Therapeutics Tahoe 100M Perturbation Atlas

Gemcitabine perturbation in SNU-1 cell line (Tahoe Therapeutics)

Set type: drug perturbation
Association: gene-drug perturbation associations by differential expression of gene following drug perturbation
Measurement: gene expression by RNA-seq

Increased expression (100):
- CRIM1 (cysteine rich transmembrane BMP regulator 1)
- ZEB1 (zinc finger E-box binding homeobox 1)
- QKI (QKI, KH domain containing RNA binding)
- HDAC9 (histone deacetylase 9)
- ITGB1 (integrin subunit beta 1)
- NAMPT (nicotinamide phosphoribosyltransferase)
- SSBP2 (single stranded DNA binding protein 2)
- PKM (pyruvate kinase M1/2)
- ZNF292 (zinc finger protein 292)
- EZR (ezrin)
- PDE4D (phosphodiesterase 4D)
- SPTAN1 (spectrin alpha, non-erythrocytic 1)
- RPL26 (ribosomal protein L26)
- CAMTA1 (calmodulin binding transcription activator 1)
- RPS3 (ribosomal protein S3)
- KDM3A (lysine demethylase 3A)
- KMT2E (lysine methyltransferase 2E (inactive))
- HNRNPA2B1 (heterogeneous nuclear ribonucleoprotein A2/B1)
- ENO1 (enolase 1)
- PPP1R15A (protein phosphatase 1 regulatory subunit 15A)
- EML4 (EMAP like 4)
- EEF1A1 (eukaryotic translation elongation factor 1 alpha 1)
- PPP2R2A (protein phosphatase 2 regulatory subunit Balpha)
- HSPA8 (heat shock protein family A (Hsp70) member 8)
- DYRK1A (dual specificity tyrosine phosphorylation regulated kinase 1A)
- DSCAM (DS cell adhesion molecule)
- ARIH1 (ariadne RBR E3 ubiquitin protein ligase 1)
- WAC (WW domain containing adaptor with coiled-coil)
- MYOF (myoferlin)
- YAP1 (Yes1 associated transcriptional regulator)
- ZFAND3 (zinc finger AN1-type containing 3)
- TMSB4X (thymosin beta 4 X-linked)
- HSP90AB1 (heat shock protein 90 alpha family class B member 1)
- TOP2B (DNA topoisomerase II beta)
- SPATS2L (spermatogenesis associated serine rich 2 like)
- HNRNPU (heterogeneous nuclear ribonucleoprotein U)
- CDC73 (cell division cycle 73)
- AFF4 (ALF transcription elongation factor 4)
- RTN4 (reticulon 4)
- EIF3H (eukaryotic translation initiation factor 3 subunit H)
- NPM1 (nucleophosmin 1)
- RNF145 (ring finger protein 145)
- CNOT6L (CCR4-NOT transcription complex subunit 6 like)
- NFAT5 (nuclear factor of activated T cells 5)
- TGFBR3 (transforming growth factor beta receptor 3)
- RPL37A (ribosomal protein L37a)
- MED13 (mediator complex subunit 13)
- ASXL1 (ASXL transcriptional regulator 1)
- USP9X (ubiquitin specific peptidase 9 X-linked)
- PPP3CA (protein phosphatase 3 catalytic subunit alpha)
- RPS17 (ribosomal protein S17)
- RASA2 (RAS p21 protein activator 2)
- NCOA3 (nuclear receptor coactivator 3)
- TXNIP (thioredoxin interacting protein)
- FXR1 (FMR1 autosomal homolog 1)
- LPP (LIM domain containing preferred translocation partner in lipoma)
- CRY1 (cryptochrome circadian regulator 1)
- GLS2 (glutaminase 2)
- DENND5A (DENN domain containing 5A)
- SMG1 (SMG1 nonsense mediated mRNA decay associated PI3K related kinase)
- PDGFC (platelet derived growth factor C)
- RERE (arginine-glutamic acid dipeptide repeats)
- ADAM10 (ADAM metallopeptidase domain 10)
- RPL4 (ribosomal protein L4)
- KDM6A (lysine demethylase 6A)
- YWHAE (tyrosine 3-monooxygenase/tryptophan 5-monooxygenase activation protein epsilon)
- ELOVL5 (ELOVL fatty acid elongase 5)
- OGA (O-GlcNAcase)
- MKLN1 (muskelin 1)
- UBE2H (ubiquitin conjugating enzyme E2 H)
- CORO1C (coronin 1C)
- RPS12 (ribosomal protein S12)
- MACF1 (microtubule actin crosslinking factor 1)
- EXT1 (exostosin glycosyltransferase 1)
- POU2F1 (POU class 2 homeobox 1)
- TENT2 (terminal nucleotidyltransferase 2)
- EEF2 (eukaryotic translation elongation factor 2)
- TSC22D2 (TSC22 domain family member 2)
- NUP58 (nucleoporin 58)
- HUWE1 (HECT, UBA and WWE domain containing E3 ubiquitin protein ligase 1)
- RLF (RLF zinc finger)
- EVI5 (ecotropic viral integration site 5)
- UBR5 (ubiquitin protein ligase E3 component n-recognin 5)
- SIK3 (SIK family kinase 3)
- RAB18 (RAB18, member RAS oncogene family)
- MATR3 (matrin 3)
- ATXN2 (ataxin 2)
- PTK2 (protein tyrosine kinase 2)
- WSB1 (WD repeat and SOCS box containing 1)
- SMAD3 (SMAD family member 3)
- PGK1 (phosphoglycerate kinase 1)
- LIMD1 (LIM domain containing 1)
- NUP153 (nucleoporin 153)
- RYBP (RING1 and YY1 binding protein)
- KPNA4 (karyopherin subunit alpha 4)
- NCEH1 (neutral cholesterol ester hydrolase 1)
- ATOSA (atos homolog A)
- YWHAZ (tyrosine 3-monooxygenase/tryptophan 5-monooxygenase activation protein zeta)
- SLMAP (sarcolemma associated protein)
- ZNF148 (zinc finger protein 148)

Decreased expression (100):
- GAPDH (glyceraldehyde-3-phosphate dehydrogenase)
- PTMA (prothymosin alpha)
- RBMS3 (RNA binding motif single stranded interacting protein 3)
- CPED1 (cadherin like and PC-esterase domain containing 1)
- B3GALT1 (beta-1,3-galactosyltransferase 1)
- ACTG1 (actin gamma 1)
- BMP10 (bone morphogenetic protein 10)
- IMMP2L (inner mitochondrial membrane peptidase subunit 2)
- CCND1 (cyclin D1)
- VCL (vinculin)
- FOXP1 (forkhead box P1)
- AHNAK (AHNAK nucleoprotein)
- CACNB4 (calcium voltage-gated channel auxiliary subunit beta 4)
- ZMYND8 (zinc finger MYND-type containing 8)
- PFN1 (profilin 1)
- ARL4C (ARF like GTPase 4C)
- NPAS2 (neuronal PAS domain protein 2)
- TNFRSF11B (TNF receptor superfamily member 11b)
- DIAPH2 (diaphanous related formin 2)
- ENOX1 (ecto-NOX disulfide-thiol exchanger 1)
- GLI3 (GLI family zinc finger 3)
- DLG1 (discs large MAGUK scaffold protein 1)
- RPS23 (ribosomal protein S23)
- NFIA (nuclear factor I A)
- GCNT1 (glucosaminyl (N-acetyl) transferase 1)
- HSP90B1 (heat shock protein 90 beta family member 1)
- STAT1 (signal transducer and activator of transcription 1)
- NBEA (neurobeachin)
- LOC102724023 (glutamine amidotransferase class 1 domain containing 3B)
- IFI16 (interferon gamma inducible protein 16)
- TTC28 (tetratricopeptide repeat domain 28)
- MTHFD1L (methylenetetrahydrofolate dehydrogenase (NADP+ dependent) 1 like)
- S100A4 (S100 calcium binding protein A4)
- GBE1 (1,4-alpha-glucan branching enzyme 1)
- LOC112694756 (uncharaterized LOC112694756)
- SMYD3 (SET and MYND domain containing 3)
- HSPB1 (heat shock protein family B (small) member 1)
- AGAP1 (ArfGAP with GTPase domain, ankyrin repeat and PH domain 1)
- SBF2 (SET binding factor 2)
- GPHN (gephyrin)
- CITED2 (Cbp/p300 interacting transactivator with ED-rich tail 2)
- NFE2L2 (NFE2 like bZIP transcription factor 2)
- UNC13A (unc-13 homolog A)
- SHC1 (SHC adaptor protein 1)
- FBLN2 (fibulin 2)
- S100A10 (S100 calcium binding protein A10)
- ZBTB20 (zinc finger and BTB domain containing 20)
- KLF3 (KLF transcription factor 3)
- SPRY4 (sprouty RTK signaling antagonist 4)
- S100A6 (S100 calcium binding protein A6)
- NUCKS1 (nuclear casein kinase and cyclin dependent kinase substrate 1)
- PRUNE2 (prune homolog 2 with BCH domain)
- HEG1 (heart development protein with EGF like domains 1)
- ASTN2 (astrotactin 2)
- CYB5B (cytochrome b5 type B)
- ARHGAP25 (Rho GTPase activating protein 25)
- RPS15 (ribosomal protein S15)
- SLC1A3 (solute carrier family 1 member 3)
- RPS21 (ribosomal protein S21)
- POTEF (POTE ankyrin domain family member F)
- SPRY1 (sprouty RTK signaling antagonist 1)
- TUBB4B (tubulin beta 4B class IVb)
- S100A9 (S100 calcium binding protein A9)
- PATJ (PATJ crumbs cell polarity complex component)
- ALDH3A2 (aldehyde dehydrogenase 3 family member A2)
- PRDX2 (peroxiredoxin 2)
- RPL27A (ribosomal protein L27a)
- SERPINB1 (serpin family B member 1)
- MKI67 (marker of proliferation Ki-67)
- TOB1 (transducer of ERBB2, 1)
- GNB1 (G protein subunit beta 1)
- GCLM (glutamate-cysteine ligase modifier subunit)
- SCLT1 (sodium channel and clathrin linker 1)
- EXOC6B (exocyst complex component 6B)
- CCNI (cyclin I)
- CALM2 (calmodulin 2)
- RPL12 (ribosomal protein L12)
- MDM2 (MDM2 proto-oncogene)
- ERCC6L2 (ERCC excision repair 6 like 2)
- RPS19 (ribosomal protein S19)
- PMP22 (peripheral myelin protein 22)
- CRPPA (CDP-L-ribitol pyrophosphorylase A)
- RFC3 (replication factor C subunit 3)
- RPS29 (ribosomal protein S29)
- RPLP0 (ribosomal protein lateral stalk subunit P0)
- SRPK2 (SRSF protein kinase 2)
- AP3B1 (adaptor related protein complex 3 subunit beta 1)
- SMC4 (structural maintenance of chromosomes 4)
- GALNT10 (polypeptide N-acetylgalactosaminyltransferase 10)
- PRELID2 (PRELI domain containing 2)
- N4BP2L2 (NEDD4 binding protein 2 like 2)
- HJURP (Holliday junction recognition protein)
- PYGB (glycogen phosphorylase B)
- PDE7B (phosphodiesterase 7B)
- RPL28 (ribosomal protein L28)
- RPL32 (ribosomal protein L32)
- PHLDA1 (pleckstrin homology like domain family A member 1)
- RPS6 (ribosomal protein S6)
- RPL21 (ribosomal protein L21)
- TBC1D22A (TBC1 domain family member 22A)
